GSE143994_2_v_3_ythdf1_human
Homo sapiens, Harmonizome dataset RummaGEO Gene Perturbation Signatures

hek293 control tt(nascent) rnaseq wild type cell line human embryonic kidney cells vs hek293 y1 ko total rnaseq ythdf1 / cell line human embryonic kidney cells (RummaGEO, )

Study: GSE143994
Link: https://rummageo.com/term-search?q=GSE143994
Set type: gene perturbation
Association: gene-gene perturbation associations by differential expression of genes across RNA-seq samples from NCBI GEO
Measurement: gene expression by RNA-seq

Increased expression (440):
AAAS, AAMP, ABCA3, ABCF2, ABL1, ACLY, ACTN1, ADD2, AGPAT3, AKAP12, AKAP17A, AKT2, ALDH18A1, ANKRD11, AP2A1, API5, ARFIP2, ARL6IP4, ARPC1A, ATP13A2, ATP1B3, ATP5MJ, ATP5MK, ATP6AP1, ATP6AP2,
ATP6V1G1, ATPAF1, AXIN1, B4GALT4, BCAT1, BCS1L, BLMH, BNIP3, BRD7, BUB1, BZW2, CA2, CACYBP, CALM1, CALM2, CANX, CAP1, CAPN15, CAPZA2, CARM1, CASC3, CBX5, CCDC47, CCNB1, CCNG1,
CCNQ, CCT8, CD2BP2, CD47, CDK2, CENPV, CEP164, CETN2, CHAF1A, CHCHD3, CHD4, CIAO2A, CLN3, CLPTM1L, CMAS, CMTM3, CNBP, COL4A2, COLGALT1, COPG1, COPRS, COX11, COX7A2, COX7A2L, CRELD2,
CSK, CTIF, CTTN, DARS1, DCTN2, DCTN3, DDX1, DDX23, DDX24, DDX41, DGCR2, DHCR7, DHFR, DHRS7, DHX16, DPH2, DSN1, DYNLT1, ECI2, EEF1A1, EEF2, EFTUD2, EIF2B1, EIF2D, EIF2S2,
EIF2S3, EIF4EBP2, EIF4H, ELAVL1, EPB41L2, EPRS1, ERCC2, ERGIC1, ERH, ETF1, EZR, FABP6, FAHD2A, FAM120A, FBXW4, FDFT1, FECH, FEN1, FKBP3, FKBP4, FLYWCH1, FNBP1, FOXM1, GABARAP, GALNT2,
GCN1, GFPT2, GGCT, GLO1, GLUL, GLYR1, GOT2, GPATCH4, GPT2, GRB2, GRSF1, GSTZ1, GTF2A2, GTF3C2, H2AZ2, HABP4, HACD2, HADHB, HAGH, HAUS1, HCFC1, HDAC5, HEXB, HIBADH, HIGD1A,
HIRA, HLA-DRA, HMCES, HMGB3, HMGN2, HMOX2, HNRNPA0, HNRNPA3, HNRNPAB, HNRNPDL, HNRNPL, HNRNPR, HRAS, HSDL2, HSPA5, HSPA9, HSPE1, IDH1, IFRD2, IFT52, IGFBP5, IPO5, IQGAP1, IQGAP3, ISOC1,
IST1, KDELR2, KIF2C, KIF4A, KLHDC3, KLHL17, KMT5A, LAMC1, LAPTM4B, LARS2, LAS1L, LDHD, LIMK1, LPCAT1, LRRC42, LSM12, LTA4H, LTBP4, LY6E, LYAR, MAEA, MAGED2, MAGI1, MAP7D1, MAPKAP1,
MAX, MCM3, MESD, METAP2, MFN2, MFSD12, MICU2, MKRN1, MLEC, MMADHC, MOGS, MOV10, MRPL1, MRPL23, MRPL24, MRPL36, MRPL54, MRPS9, MSN, MSX1, MTA2, MTHFD1, MTHFD1L, MTHFD2, MTMR1,
MXRA7, MYH9, MYO1E, NAT10, NBDY, NDOR1, NDUFA6, NDUFB6, NDUFV2, NELFE, NHP2, NID1, NIFK, NIPSNAP1, NMT1, NOB1, NOLC1, NOP56, NUDCD3, NUDT14, NUDT21, NUDT5, NUP210, OAF, OSTC,
OTX2, PARP1, PBK, PCMT1, PCNA, PDCD5, PDHA1, PDIA4, PDXP, PEA15, PEDS1, PEPD, PFAS, PGAP2, PGRMC1, PHKG2, PI4KB, PICK1, PIGQ, PIK3R2, PIK3R3, PIP4K2B, PITHD1, PKP4, PLBD2,
PLCB3, PNMA1, PODXL2, POLR2A, POLR2G, PPA1, PPA2, PPIF, PPIL2, PPP1R11, PPP1R8, PPP2CA, PRDX5, PRKCA, PRKCSH, PRPF8, PRPS1L1, PSIP1, PSMA2, PSMB10, PSMC1, PSMC4, PSMD1, PSMD14, PSME3,
PTPRF, PTTG1, RAB11A, RAB1A, RAB35, RAB36, RAB6B, RAD23B, RAD9A, RAI14, RBBP4, RBBP7, RBM17, RBM4, RBX1, RCN1, REXO4, RFPL4A, RHEB, RIPOR1, RNF40, RNF7, RPAP3, RPF1, RPL22L1,
RPN1, RPTOR, RTN3, SAMD11, SCAMP3, SCD, SCMH1, SCPEP1, SCRIB, SDHA, SDHC, SEC11A, SEPTIN6, SESN2, SF1, SF3A1, SF3B2, SF3B3, SF3B5, SFTPA2, SH3BP1, SH3GLB2, SHMT2, SLC27A4, SLC29A1,
SLC30A5, SLC7A3, SLIRP, SMARCA4, SMARCC1, SMARCD1, SMARCD3, SMDT1, SMG7, SMIM30, SNX2, SNX3, SNX6, SNX7, SNX8, SOAT1, SOAT2, SPC25, SPTAN1, SREBF2, SRFBP1, SRP54, SRP68, SRPRA, STARD7,
STAT3, STC1, STK26, STT3A, STX5, SUDS3, SUMO1, SUMO2, SUPT16H, SUPT6H, SYAP1, SYDE1, TAF15, TARDBP, TBC1D13, TBCA, TCEAL8, TEDC2, TESK1, TEX261, TEX264, TIMM13, TMEM175, TMEM183A, TMEM184B,
TMEM214, TMEM230, TMEM59, TMX2, TNFRSF10B, TNPO3, TOP1MT, TPD52L2, TRIAP1, TSR1, TUSC1, TWF2, TXNRD1, UBALD1, UBE2C, UBE2I, UBE2J1, UBE2V1, UBQLN4, UBTF, UNC119B, UNG, UPF3B, UQCRC2, USP14,
UTP4, VANGL2, VCP, VDAC2, WASF1, WASHC5, WBP11, WDR13, WDR62, XRCC3, YWHAZ, ZC3H7B, ZNF276, ZNF496, ZWINT

Decreased expression (133):
TTR H2AC4 ZNF586 CTC1 NFIA MAGEB2 KAT6B SLC36A2 ANKRD36C INTS6 H2AC21 ZIM3 RORA EXOC8 ZFHX4 ALG11 ZBED8L MYCBP2 RBM15 RAET1E OR9H1 KDM6A TTC21B ZNF12 BTNL8
ANKRD50 ASB4 CCNT2 SP4 NPIPB4 SIGLEC8 TAS2R43 RARRES1 MYC ZNF460 JMJD1C ZNF292 ANGPT4 FANCL MDM4 SMG1 SOX4 CNTNAP5 CCNL1 NKTR ATXN1 KCTD6 REV3L TENM2 GAN
TIGD1 ZNF483 ZBTB10 NUFIP2 ZNF654 ETNK1 ZNF398 AKAP11 MPV17L ZNF714 HLA-DQA1 ZNF891 SREK1 IGFL3 ZBTB25 G2E3 ZBTB6 WDR64 MYSM1 ZNF451 ZSCAN12 RLIM LRIF1 ZNF217 CHD1
FOXC1 OPHN1 YOD1 ATP5MGL RNF111 TYW5 RBAK-RBAKDN CCDC198 PMAIP1 XRCC2 LRIG3 ZNF134 SON HEMK1 PCDH7 SPINK8 H2BC4 ADNP SFMBT2 ZNF800 ACVR2B KMT2C CDC14C NPR2 UBE2W
MSL2 FOXN2 GASK1A OLR1 RBM12B MED13L MMS22L URB2 ZDBF2 NCR3LG1 AIM2 CTHRC1 ABL2 ZNF367 SLC38A2 ZNF614 ITGBL1 LCORL ZNF551 LNPEP MIPOL1 IRS4 FEM1B SPATA21 BCL2L11
ZNF322 ZKSCAN8 PPP1R15B ZBTB34 GPR18 RUFY2 CCL24 CNKSR2
